Organism: Homo sapiens
Source: Harmonizome dataset Tahoe Therapeutics Tahoe 100M Perturbation Atlas
Set type: drug perturbation
Association: gene-drug perturbation associations by differential expression of gene following drug perturbation
Measurement: gene expression by RNA-seq

Increased expression (100):
MDM2, NAMPT, CD109, INPP4B, NDRG1, HSP90B1, ESYT2, HIF1A, HSPA5, VGF, UBR5, EGLN1, FMNL2, GPC6, CDC73, KIRREL1, NUP58, TNFRSF19, WDR45B, ABTB2, SMAD3, TMEM178B, FRMD6, HILPDA, EXT1,
CLMN, CPEB2, BHLHE40, KMT2C, SLC5A3, GDF15, MKLN1, CTNNA1, LARGE1, CHSY1, SPRED1, ZNF292, TANC1, PDK3, PLA2G4A, FBXO7, RYBP, PDIA4, FYN, PGK1, E2F7, SSBP2, RRM2B, REV3L, IFRD1,
TXNIP, KMT2E, PPME1, ANXA2, HSP90AB1, ADAM19, EIF4H, NOS1AP, ARRDC3, IGF1R, PPFIBP1, LRMDA, RAB1A, C1orf21, CENPP, INSIG1, FRMD5, ZFAND3, RNF150, HIVEP3, SSBP3, NEDD4L, EZH2, TM7SF3, HYCC1,
LHFPL2, USP3, TMEM123, UBASH3B, GPAT3, PTCHD4, YBX3, MXI1, MRTFA, CALR, HOOK2, SMCHD1, PYGB, FNDC3B, GALNT18, HELZ, STXBP1, OGA, KDM5B, ZC3H7A, PJA2, CNOT2, PLXNB2, NT5C3A, XPO6

Decreased expression (100):
FMN1, GAPDH, FN1, MT2A, SERPINE2, IGFBP5, EGR1, NLGN1, COL19A1, NPAS2, MAGI2, VCL, PITPNC1, NAV2, EHBP1, POTEF, NPC1, TIMP3, CENPF, ASPH, FRMD4A, IGFBP3, WWTR1, OXR1, S100A6,
DCBLD2, PHC2, IFI16, ARL6IP1, TMTC2, RTN4, ACTN1, TMSB10, TNNC1, PAX3, RPLP1, ACTG1, PTMA, TOP2A, TBC1D22A, GHR, ZSWIM5, SPRED2, NUCKS1, PRRC2C, TAGLN2, BPTF, IGF2BP3, S100A9, SBF2,
MYO1E, TPM4, AKAP9, ASPM, TPI1, NAV1, SRSF11, RHOBTB3, ZNF644, IFI6, ARHGAP5, ZBTB20, SLC38A2, HLA-B, ANKRD28, RERE, PLCB1, SPARC, LIMA1, ANKRD12, AHCYL2, PRKRIP1, STAU2, TMEM87A, TNRC6B,
MT1X, SON, PTPN12, RBM25, ITPR2, NIPBL, ZC3HAV1, N4BP2L2, ADNP, LGALS1, SDC2, ANKRD17, DSTN, MTHFD1L, NCOA7, CYTH3, MBNL1, MBNL2, RAD51B, ETV6, CTTNBP2, PTGS2, PDLIM5, SCAPER, MMP14

Gene set: Cytarabine (hydrochloride)_C32
Cytarabine (hydrochloride) perturbation in C32 cell line (Tahoe Therapeutics)
